terfenadine-6823
Homo sapiens, Harmonizome dataset CMAP Signatures of Differentially Expressed Genes for Small Molecules

Set type: small molecule perturbation
Association: gene-small molecule associations by differential expression of gene following small molecule perturbation
Measurement: gene expression by microarray

Increased expression (99):
- CHAC1 (ChaC glutathione specific gamma-glutamylcyclotransferase 1)
- TBKBP1 (TBK1 binding protein 1)
- DDIT3 (DNA damage inducible transcript 3)
- SLC30A1 (solute carrier family 30 member 1)
- H1-6 (H1.6 linker histone, cluster member)
- RELB (RELB proto-oncogene, NF-kB subunit)
- IER3 (immediate early response 3)
- RCAN1 (regulator of calcineurin 1)
- EGR1 (early growth response 1)
- DDIT4 (DNA damage inducible transcript 4)
- DUSP6 (dual specificity phosphatase 6)
- JUN (Jun proto-oncogene, AP-1 transcription factor subunit)
- NR4A2 (nuclear receptor subfamily 4 group A member 2)
- DUSP4 (dual specificity phosphatase 4)
- CCL27 (C-C motif chemokine ligand 27)
- FOSL1 (FOS like 1, AP-1 transcription factor subunit)
- ICAM1 (intercellular adhesion molecule 1)
- SPRY4 (sprouty RTK signaling antagonist 4)
- CXCR4 (C-X-C motif chemokine receptor 4)
- BCL6 (BCL6 transcription repressor)
- JUNB (JunB proto-oncogene, AP-1 transcription factor subunit)
- VEGFA (vascular endothelial growth factor A)
- OSGIN1 (oxidative stress induced growth inhibitor 1)
- CLDN1 (claudin 1)
- IRS2 (insulin receptor substrate 2)
- LDLR (low density lipoprotein receptor)
- MT1X (metallothionein 1X)
- ARC (activity regulated cytoskeleton associated protein)
- EGR3 (early growth response 3)
- SLC7A11 (solute carrier family 7 member 11)
- DNAJB9 (DnaJ heat shock protein family (Hsp40) member B9)
- PMAIP1 (phorbol-12-myristate-13-acetate-induced protein 1)
- NUPR1 (nuclear protein 1, transcriptional regulator)
- PPP1R15A (protein phosphatase 1 regulatory subunit 15A)
- IRF1 (interferon regulatory factor 1)
- IER2 (immediate early response 2)
- TRIB1 (tribbles pseudokinase 1)
- MT1HL1 (metallothionein 1H like 1)
- PPP2R1B (protein phosphatase 2 scaffold subunit Abeta)
- HMOX1 (heme oxygenase 1)
- HERPUD1 (homocysteine inducible ER protein with ubiquitin like domain 1)
- H2BC11 (H2B clustered histone 11)
- CD83 (CD83 molecule)
- TNFAIP3 (TNF alpha induced protein 3)
- IFIT1 (interferon induced protein with tetratricopeptide repeats 1)
- GEM (GTP binding protein overexpressed in skeletal muscle)
- TRIB3 (tribbles pseudokinase 3)
- HRK (harakiri, BCL2 interacting protein)
- PHLDA1 (pleckstrin homology like domain family A member 1)
- SAT1 (spermidine/spermine N1-acetyltransferase 1)
- CEBPB (CCAAT enhancer binding protein beta)
- OASL (2'-5'-oligoadenylate synthetase like)
- FGF18 (fibroblast growth factor 18)
- DUSP10 (dual specificity phosphatase 10)
- ZFP36 (ZFP36 zinc finger CCCH-type)
- SOX9 (SRY-box transcription factor 9)
- AREG (amphiregulin)
- HBEGF (heparin binding EGF like growth factor)
- BIRC3 (baculoviral IAP repeat containing 3)
- ETV5 (ETS variant transcription factor 5)
- H2BC17 (H2B clustered histone 17)
- ASNS (asparagine synthetase (glutamine-hydrolyzing))
- MT1E (metallothionein 1E)
- KLF2 (KLF transcription factor 2)
- BHLHE40 (basic helix-loop-helix family member e40)
- TXNIP (thioredoxin interacting protein)
- RND1 (Rho family GTPase 1)
- ZNF165 (zinc finger protein 165)
- CYP1A1 (cytochrome P450 family 1 subfamily A member 1)
- NFIL3 (nuclear factor, interleukin 3 regulated)
- ATF3 (activating transcription factor 3)
- MT2A (metallothionein 2A)
- LARP6 (La ribonucleoprotein 6, translational regulator)
- ISG20 (interferon stimulated exonuclease gene 20)
- KLHL24 (kelch like family member 24)
- TGIF1 (TGFB induced factor homeobox 1)
- CCNG2 (cyclin G2)
- SLCO4C1 (solute carrier organic anion transporter family member 4C1)
- DUSP1 (dual specificity phosphatase 1)
- NR4A3 (nuclear receptor subfamily 4 group A member 3)
- KLF10 (KLF transcription factor 10)
- GADD45A (growth arrest and DNA damage inducible alpha)
- HSPA6 (heat shock protein family A (Hsp70) member 6)
- H3C2 (H3 clustered histone 2)
- H1-3 (H1.3 linker histone, cluster member)
- CYP1B1 (cytochrome P450 family 1 subfamily B member 1)
- MAFF (MAF bZIP transcription factor F)
- MT1F (metallothionein 1F)
- FOS (Fos proto-oncogene, AP-1 transcription factor subunit)
- INHBE (inhibin subunit beta E)
- IFIT2 (interferon induced protein with tetratricopeptide repeats 2)
- KLF6 (KLF transcription factor 6)
- ZNF518A (zinc finger protein 518A)
- OR2F1 (olfactory receptor family 2 subfamily F member 1)
- INSIG1 (insulin induced gene 1)
- LIN7A (lin-7 cell polarity scaffold A)
- NR4A1 (nuclear receptor subfamily 4 group A member 1)
- MT1H (metallothionein 1H)
- JAG1 (jagged canonical Notch ligand 1)

Decreased expression (95):
- A1CF (APOBEC1 complementation factor)
- ADGRA3 (adhesion G protein-coupled receptor A3)
- ALDH1B1 (aldehyde dehydrogenase 1 family member B1)
- ALG6 (ALG6 alpha-1,3-glucosyltransferase)
- ANKFY1 (ankyrin repeat and FYVE domain containing 1)
- B3GNT1
- BCL11B (BCL11 transcription factor B)
- C14orf132 (chromosome 14 open reading frame 132)
- C19orf73 (chromosome 19 open reading frame 73)
- C6orf47 (chromosome 6 open reading frame 47)
- C9orf40 (chromosome 9 open reading frame 40)
- CCNE2 (cyclin E2)
- CCP110 (centriolar coiled-coil protein 110)
- CENPB (centromere protein B)
- CFD (complement factor D)
- CHRNA5 (cholinergic receptor nicotinic alpha 5 subunit)
- CIDEB (cell death inducing DFFA like effector b)
- CLUHP3 (CLUH pseudogene 3)
- CSTF2T (cleavage stimulation factor subunit 2 tau variant)
- CYP2R1 (cytochrome P450 family 2 subfamily R member 1)
- DAPP1 (dual adaptor of phosphotyrosine and 3-phosphoinositides 1)
- DGAT1 (diacylglycerol O-acyltransferase 1)
- DHRS11 (dehydrogenase/reductase 11)
- DNAL4 (dynein axonemal light chain 4)
- DRC4 (dynein regulatory complex subunit 4)
- EHHADH (enoyl-CoA hydratase and 3-hydroxyacyl CoA dehydrogenase)
- EIF5A2 (eukaryotic translation initiation factor 5A2)
- ENDOD1 (endonuclease domain containing 1)
- EPB41L5 (erythrocyte membrane protein band 4.1 like 5)
- FAM30A (family with sequence similarity 30 member A)
- FBXW12 (F-box and WD repeat domain containing 12)
- FHOD1 (formin homology 2 domain containing 1)
- FOXI1 (forkhead box I1)
- GAMT (guanidinoacetate N-methyltransferase)
- GEMIN6 (gem nuclear organelle associated protein 6)
- GUSBP3 (GUSB pseudogene 3)
- IFI27 (interferon alpha inducible protein 27)
- IFI6 (interferon alpha inducible protein 6)
- IFT140 (intraflagellar transport 140)
- INPP5A (inositol polyphosphate-5-phosphatase A)
- KCNJ3 (potassium inwardly rectifying channel subfamily J member 3)
- KCTD20 (potassium channel tetramerization domain containing 20)
- KLHL27 (kelch like family member 27)
- KREMEN2 (kringle containing transmembrane protein 2)
- LHX6 (LIM homeobox 6)
- LMBR1L (limb development membrane protein 1 like)
- LOC730101 (uncharacterized LOC730101)
- LRFN3 (leucine rich repeat and fibronectin type III domain containing 3)
- LYRM9 (LYR motif containing 9)
- LZTR1 (leucine zipper like post translational regulator 1)
- MAT2A (methionine adenosyltransferase 2A)
- NDST2 (N-deacetylase and N-sulfotransferase 2)
- NHLRC2 (NHL repeat containing 2)
- NIPAL2 (NIPA like domain containing 2)
- NRSN2 (neurensin 2)
- NTHL1 (nth like DNA glycosylase 1)
- PARP16 (poly(ADP-ribose) polymerase family member 16)
- PCDHA6 (protocadherin alpha 6)
- PGBD5 (piggyBac transposable element derived 5)
- PHC1 (polyhomeotic homolog 1)
- PLCB3 (phospholipase C beta 3)
- PLCXD1 (phosphatidylinositol specific phospholipase C X domain containing 1)
- PLD3 (phospholipase D family member 3)
- PLEKHO1 (pleckstrin homology domain containing O1)
- POP1 (POP1 ribonuclease P/MRP subunit)
- PROCR (protein C receptor)
- PTPN14 (protein tyrosine phosphatase non-receptor type 14)
- RETREG1 (reticulophagy regulator 1)
- RHOBTB2 (Rho related BTB domain containing 2)
- RHPN1-AS1 (RHPN1 antisense RNA 1)
- RPH3AL (rabphilin 3A like (without C2 domains))
- RRP9 (ribosomal RNA processing 9, U3 small nucleolar RNA binding protein)
- S100A9 (S100 calcium binding protein A9)
- SAYSD1 (SAYSVFN motif domain containing 1)
- SCAI (suppressor of cancer cell invasion)
- SEMA4A (semaphorin 4A)
- SKP2 (S-phase kinase associated protein 2)
- SLC26A2 (solute carrier family 26 member 2)
- SLC35C1 (solute carrier family 35 member C1)
- SLC9A8 (solute carrier family 9 member A8)
- SOX3 (SRY-box transcription factor 3)
- STX17 (syntaxin 17)
- TAOK1 (TAO kinase 1)
- TGFB1I1 (transforming growth factor beta 1 induced transcript 1)
- TRIM21 (tripartite motif containing 21)
- TRIM66 (tripartite motif containing 66)
- UBQLN4 (ubiquilin 4)
- UNC119 (unc-119 lipid binding chaperone)
- WDR76 (WD repeat domain 76)
- ZNF227 (zinc finger protein 227)
- ZNF324 (zinc finger protein 324)
- ZNF492 (zinc finger protein 492)
- ZNF573 (zinc finger protein 573)
- ZNF74 (zinc finger protein 74)
- ZSCAN26 (zinc finger and SCAN domain containing 26)
